# FZD4 knockdown 96h A375

Organism: Homo sapiens
Source: Enrichr library L1000 Kinase and GPCR Perturbations
Set type: genes differentially expressed after knockdown, knockout, mutation or overexpression of the named gene
Resource: https://clue.io/

Up-regulated or higher (300):
ADRA1B, GLYR1, ACTN4, ATP2B4, RAP2B, GCM2, ITPKB, PRPH2, FCF1, NFATC2IP, DTNB, CYP2C19, NMBR, DDX4, PLIN2, ANP32A-IT1, RBM39, SLC27A6, UNKL, PPARA, SLC35E1, GRM8, MGC13053, MAST2, PTPA,
ACTR5, WARS2, NTAN1, SCN2A, ZC3H7B, CCDC22, ST8SIA1, SCAPER, PAX2, ALPP, TONSL, ELSPBP1, ADAM30, GDF11, TFR2, COPS2, ZNF81, MBD2, GRIN2B, GON4L, RBP4, CTDSPL, MACF1, TRHR, S1PR5,
IL12B, TUBGCP2, PDE6C, UNC45A, TBX6, LDB1, KLF17P1, MTMR7, PMCH, ACTR2, SLC9A3, CCDC87, STK10, CEP162, EDC3, SUPT6H, KRTAP2-4, ZNF221, SNX13, SLC2A4, RIMBP2, ASCL3, WDR25, REEP1, CHN1,
BIN3-IT1, NCAN, BCO1, DLGAP4, CC2D1A, TBX1, HCG4B, WIZ, E2F3, VPS50, PNOC, BCAS2, NYX, CERK, KIAA0319, BICDL1, KCNQ4, KIF25-AS1, HPS6, FLJ22184, H2AC15, PRKDC, HOXD9, NXPH4, GABRA3,
KDM5B, ARHGEF16, TAS2R9, ZNF695, GRM2, KLF8, TAAR2, USP34, BMP5, GRK1, BPY2, ARMCX5, CHRNG, DUS2, RAPGEF1, ALX4, GPR75, GFRA2, CFAP43, ADAM7, TBC1D29P, SSX7, FSTL4, APOL5, GAD2,
HR44, BBS9, HAB1, SURF2, SOWAHC, KCNIP2, GYG2, LARP7, P2RX7, FBLN1, INTS3, BLCAP, TTLL5, SH3GLB2, KCNG1, CLCN2, PRKD2, KANSL3, NDUFB3, KIFC3, CNNM1, APIP, MICAL1, OCLM, FZD5,
DDB2, SLCO4A1, PKD1, DKFZP434C153, TICAM1, FRMPD4, FRAS1, PRRX2, FAM13C, DSTYK, ZKSCAN8, ACKR2, CYP2U1, ERICH1, MCOLN3, NAA40, INO80D, ARMC6, IFNA1, SPATS2, FOXB1, CHN2, TP73, RAB40A, TOR1A,
CCDC177, TRPC6, PIDD1, TMEM143, TMEM115, ANKRD34C, HIC1, KDM3A, RAD21L1, BCL11A, MYF5, PEX11B, B4GALNT1, ZNF74, IL1A, NRXN1, RTCA, IFT57, OGFR, RAD51D, LUC7L, RARS1, FAM215A, IMPACT, AFF2,
PHEX, GOLGB1, HELLS, ZNF780B, JHY, LOC100506162, ASH1L, GPR87, INSL6, OR10H3, RPL5, GABRR1, KLHL35, COLQ, DBF4B, PRICKLE3, BCL2L2, OR7E14P, CLXN, YY2, PTPN21, FLJ13224, OSBPL7, PIK3R5, ZNF335,
SLC25A4, NPAP1, PMCHL1, CFAP74, HAUS2, EFR3B, TAS2R13, RPL27, EEF2, APBA3, ZNF224, KLHL9, DLGAP2, PCDHGC3, IFT140, MCF2, KRT35, PXDC1, POFUT2, PEG3, APC2, FGF22, SYN3, SLC24A2, TRMT1,
ZFP69B, PHC3, ADRA1A, KCNJ4, HOXB8, ADAMTS6, TAOK2, NPHS1, NBR2, MORC1, SPATA31F2P, TUBGCP4, ITSN2, SIK2, VENTXP1, SIGLEC8, ZNF407, RPS12, VDAC3, MYO9B, USP29, TLCD3A, ZNF225, GNRH1, VPS53,
FAM20B, NOVA1, SUGP1, EXOC7, RAI1, ANAPC2, ZGPAT, POM121L2, SCGN, RBM26, RRP12, CDY1, CRHR2, C5AR2, RCVRN, AP3D1, GOLGA8A, FAM234B, CSNK1E, NEU2, MGAT5, CHRND, IFT38, DOCK9, ODZ3

Down-regulated or lower (300):
ARMC8, OR7C1, CYP2B6, ATP6V1G1, HADH, SEC22A, RPS28, ADAMTSL4, VLDLR, APLNR, NAB1, GTF2F1, ATP6V0A2, TENM4, THUMPD2, CRYGD, PCSK6, REXO4, HMGCS1, SLC2A8, COX10, FBXO4, HIF1AN, IL13RA1, IFNA6,
RPS3A, MUL1, ARL3, RNF114, DLEU1, ERLIN1, EFCAB14, RPL21, HNF4G, PRY, BID, TANK, LDLR, OAS1, ACTMAP, MYOZ1, MDH2, GNPDA1, SCML2, MACIR, SOX4, DNAJC3, SETD6, NDUFC1, ZPR1,
ZNF468, IQCB1, RGL1, TUBA4B, CEBPZ, ITGA9, NDUFB5, PIR, KIF2A, STX10, MRPS27, THEM6, MIA2, ACOT8, CBR1, TCP10L3, PFN1, B3GNT2, TFDP1, GET3, COL18A1, SEMA6C, LPA, MIA3, TWNK,
NHEJ1, NAGA, KLHDC8A, FAM66D, METTL16, GRK6, NFKBIA, TAX1BP3, PLEKHO2, ESRRA, SLC25A16, SCAND2P, CYTH4, APOO, LMBR1L, PPP2R5A, CDC7, SLC25A46, TM9SF1, GYS1, TAF1A, POLR2C, KPNA3, LTBP3, MYOZ3,
HSD3B1, TSPAN3, ZFY, TMLHE, ACVR1B, SKP2, ZNF710, ERAP2, RPL3L, OSGIN2, RPL30, RPS5, SNAP25, UBA7, FPR1, PAGR1, RPS2P45, RBM7, UTP14C, SCNN1G, CDIPT, NRBF2, KCTD2, TSC22D2, CCDC86,
ZNF24, DNPEP, PPIA, NUDCD3, FAIM2, SLC35F2, CACNG1, HADHA, SIRPB1, ENTPD2, CCDC144A, BICC1, SARDH, ARID1A, RPAIN, C1R, GPR85, HMGCL, PTPN12, FAF2, GP5, PTGDR, TXNRD3, NMB, MIER2,
PITPNC1, PRSS22, LDLRAP1, SNX6, FNDC4, LUZP2, LIME1, TMEM50A, DUSP13B, COL5A3, OR52A1, COPS7B, MCM10, ELF3, CAB39, GGCX, SEC61A1, WAS, RPP14, RAB6A, HSD17B7, ZNF764, PPP1R17, STX2, TWF2,
CUTC, RPL32, FASTKD4, NENF, PROSER1, RPS3, IFT46, ASTE1, AGFG1, LPIN1, NUP62CL, RRP7A, EIF5A2, ANGEL2, AP3S2, STOML1, LCT, HAX1, SLC35B1, DPH5, ZZEF1, AMMECR1, CDC25A, DENND1C, IKBKG,
RPLP2, PDE8A, POLDIP3, VRK3, REEP5, TIMELESS, SLC5A4, ADCY3, SLC46A3, USP9Y, RITA1, AAK1, FARSA, PAK1, IGHD, PRIM2, CROCCP2, TTPA, KRT84, TNK1, NBL1, HAS2, CRCP, TGFBR2, MRPS7,
ZNF484, RIN2, OPN3, CCDC134, ITGA7, CNGB3, TIMP1, AVPR1B, PISD, IL18RAP, RPS24, TMEM209, ERP44, GRAP2, PLSCR3, CD40LG, FH, HDAC4, BTNL8, CASP2, RNF10, MAGT1, NOL6, SH2D4A, ARCN1,
NAT9, HLA-A, CD5, LRP10, H2BC3, TGFBR1, PGGT1B, TUBGCP5, LIM2, HIKESHI, YIPF6, RCL1, ST3GAL6, TMEM243, TMEM214, IARS2, PTPRM, POLDIP2, SLC41A3, MRPS31, PFKP, SYDE1, HOMER2, LOC100129250, DCTN5,
RIPOR1, PIN1P1, NRP1, ZNF614, ATG13, POLR2K, TUBGCP3, RIF1, CDKAL1, MLX, APOOL, DOCK2, HOXA10, SH2D1A, B4GALT4, LARP4B, RUNX2, TAAR3P, POLG, COX11, POMP, KCNK13, SEPHS1, ALG8, TRAM2
